Organism: Homo sapiens
Source: Harmonizome dataset CMAP Signatures of Differentially Expressed Genes for Small Molecules
Set type: small molecule perturbation
Association: gene-small molecule associations by differential expression of gene following small molecule perturbation
Measurement: gene expression by microarray

Increased expression (100):
- ADD3 (adducin 3)
- ADM (adrenomedullin)
- AIM2 (absent in melanoma 2)
- ANGPTL4 (angiopoietin like 4)
- APBB1IP (amyloid beta precursor protein binding family B member 1 interacting protein)
- ARHGEF10L (Rho guanine nucleotide exchange factor 10 like)
- ARHGEF3 (Rho guanine nucleotide exchange factor 3)
- ATP13A2 (ATPase cation transporting 13A2)
- BCL2A1 (BCL2 related protein A1)
- BCL6 (BCL6 transcription repressor)
- CASP9 (caspase 9)
- CCL20 (C-C motif chemokine ligand 20)
- CCR1 (C-C motif chemokine receptor 1)
- CD1D (CD1d molecule)
- CD36 (CD36 molecule (CD36 blood group))
- CD38 (CD38 molecule)
- CFP (complement factor properdin)
- CHI3L1 (chitinase 3 like 1)
- COL4A2 (collagen type IV alpha 2 chain)
- COLEC12 (collectin subfamily member 12)
- CYP26A1 (cytochrome P450 family 26 subfamily A member 1)
- CYP26B1 (cytochrome P450 family 26 subfamily B member 1)
- DAPK1 (death associated protein kinase 1)
- DHRS3 (dehydrogenase/reductase 3)
- DNAJB12 (DnaJ heat shock protein family (Hsp40) member B12)
- EFNB2 (ephrin B2)
- EMP2 (epithelial membrane protein 2)
- ENDOD1 (endonuclease domain containing 1)
- ENPP2 (ectonucleotide pyrophosphatase/phosphodiesterase 2)
- EXPH5 (exophilin 5)
- FAM13A (family with sequence similarity 13 member A)
- FBP1 (fructose-bisphosphatase 1)
- FGF9 (fibroblast growth factor 9)
- FGR (FGR proto-oncogene, Src family tyrosine kinase)
- FLNB (filamin B)
- FLOT1 (flotillin 1)
- FMO5 (flavin containing dimethylaniline monoxygenase 5)
- G0S2 (G0/G1 switch 2)
- GALNT12 (polypeptide N-acetylgalactosaminyltransferase 12)
- HAB1
- HBEGF (heparin binding EGF like growth factor)
- HOXA1 (homeobox A1)
- HOXA4 (homeobox A4)
- HOXA5 (homeobox A5)
- HPD (4-hydroxyphenylpyruvate dioxygenase)
- ICAM1 (intercellular adhesion molecule 1)
- ID1 (inhibitor of DNA binding 1)
- IER3 (immediate early response 3)
- IFI30 (IFI30 lysosomal thiol reductase)
- INAVA (innate immunity activator)
- ITGA6 (integrin subunit alpha 6)
- KIAA0513 (KIAA0513)
- LAMB3 (laminin subunit beta 3)
- LILRA5 (leukocyte immunoglobulin like receptor A5)
- MAFB (MAF bZIP transcription factor B)
- MAFF (MAF bZIP transcription factor F)
- MAN1A1 (mannosidase alpha class 1A member 1)
- MERTK (MER proto-oncogene, tyrosine kinase)
- MLXIPL (MLX interacting protein like)
- MUC1 (mucin 1, cell surface associated)
- MYBPH (myosin binding protein H)
- NCF1C (neutrophil cytosolic factor 1C (pseudogene))
- NFE2 (nuclear factor, erythroid 2)
- NINJ1 (ninjurin 1)
- NRIP1 (nuclear receptor interacting protein 1)
- NTSR1 (neurotensin receptor 1)
- P2RX5 (purinergic receptor P2X 5)
- PALLD (palladin, cytoskeletal associated protein)
- PDLIM5 (PDZ and LIM domain 5)
- PHLDA1 (pleckstrin homology like domain family A member 1)
- PIK3CG (phosphatidylinositol-4,5-bisphosphate 3-kinase catalytic subunit gamma)
- PMAIP1 (phorbol-12-myristate-13-acetate-induced protein 1)
- POR (cytochrome p450 oxidoreductase)
- PPFIA4 (PPFI scaffold protein A4)
- PRKCH (protein kinase C eta)
- PTGES (prostaglandin E synthase)
- RAB20 (RAB20, member RAS oncogene family)
- RETREG1 (reticulophagy regulator 1)
- RHOBTB3 (Rho related BTB domain containing 3)
- SEL1L3 (SEL1L family member 3)
- SEMA6B (semaphorin 6B)
- SERPINB1 (serpin family B member 1)
- SERPINB9 (serpin family B member 9)
- SERPINE1 (serpin family E member 1)
- SLA (Src like adaptor)
- SLC2A5 (solute carrier family 2 member 5)
- SLC5A3 (solute carrier family 5 member 3)
- SMAD3 (SMAD family member 3)
- SMOX (spermine oxidase)
- SOAT1 (sterol O-acyltransferase 1)
- STX11 (syntaxin 11)
- TBC1D2 (TBC1 domain family member 2)
- TBL2 (transducin beta like 2)
- TGM2 (transglutaminase 2)
- THBS1 (thrombospondin 1)
- TIMP1 (TIMP metallopeptidase inhibitor 1)
- TNNI2 (troponin I2, fast skeletal type)
- TREM1 (triggering receptor expressed on myeloid cells 1)
- UPB1 (beta-ureidopropionase 1)
- UPP1 (uridine phosphorylase 1)

Decreased expression (100):
HMGA2, TM6SF1, RNF126P1, GABRA4, MICAL3, CDK20, INO80D, ATXN2L, VNN1, IL1R2, CHRNA5, BAMBI, IL4R, PRY, EEF2KMT, PRKCE, SLC7A2, PTX3, MAP6D1, NAA80, CD1C, BATF3, LRFN4, CHAC1, SNHG3,
LSM14B, MAB21L4, NFE2L3, NTHL1, HCN4, CPNE7, SETD1A, TUBA3D, CTSG, C2CD2, HTRA1, POMGNT1, QTRT1, HYAL3, PLCB3, ANKRD28, XRCC3, CHST2, CPA4, POLH, PLA2G7, TUBB2A, BCL11A, DEPTOR, PID1,
IGFBP4, MYO15A, GALK1, ZNF219, MX1, CD69, CLEC5A, ANKRD55, RGS19, CIC, ZNF528, TNNT1, CGREF1, IRX5, GAA, MEFV, SLC1A3, ATAT1, METTL8, CLEC4E, PFN2, CES3, OMG, FAM131A, BCAS3,
TTC4, TRAC, AEN, NCS1, MRTFB, MTA2, DDN, LOC157562, FKBP5, HNRNPA3P1, EHHADH, IDI2-AS1, TNFRSF12A, FAM86B1, WT1-AS, OAS3, LRP5, COX6A2, SCAMP5, MYC, PLP1, ISG15, BAHCC1, NR1D2, KLF1

Gene set: tretinoin-6170
